Organism: Homo sapiens
Source: Enrichr library L1000 Kinase and GPCR Perturbations
Set type: genes differentially expressed after knockdown, knockout, mutation or overexpression of the named gene
Resource: https://clue.io/

Up-regulated or higher (300):
SPTBN5 ERCC4 HS6ST1 ZNF839 PKD2L2 ZC3H7B TBX1 CPQ PHF20L1 TEX15 PSMA5 ATF6 ZNF132 PAX1 EPCIP P2RX4 PGBD5 DHRS7 RALGDS SLC6A5 LRIG2 TAS2R8 EYA3 MGC13053 ZC3H3
MAP4K3 SCAI TRIM10 GLRA1 TRAF3IP2 OR2H2 CACNG1 MBD1 LOC729799 RAD51 SLC66A1 RFX3 CDH1 ZFAND1 ASAP3 HOXA3 THAP9 AMBN CCZ1 HEATR6 HTR1A AFF2 RAB9BP1 TBX5 DRICH1
PFKFB2 LOC100131298 ZNF394 KIF3A ZNF268 SLC25A12 BPI WFDC1 ADGRA2 GLP1R TRMT61A PTPRR RUNX2 RNF19A LIN7B MYT1 TDRD3 RAVER2 FAM224A TLE2 PTGDR WNT1 RRH EVI5 MTRF1L
GREB1L SCN7A ZBED4 MUM1 HOXA2 TAL1 TRAPPC13 TUG1 MCF2L-AS1 H3C11 SIKE1 RPS14P3 ZNF221 MPL PHKA2 GPR135 KLF12 IMPG1 SKI GRIN2B CDH8 NAG18 EID1 RUNX1T1 LOC100131510
RAB6A KHDC4 TEP1 MTNR1A TPR TUB PRP4K ERC1 PSG11 AKAP5 ZKSCAN8 IQCH TMEM254 TBC1D30 TH NPY2R MUC3B AFAP1 GAL GPR75 ALOXE3 CABP5 LTK SIGLEC6 BBS9
ESM1 TRIM36 GAGE1 TTTY2 NOX5 ACOX3 RBM12B PNMA2 LILRP2 PODNL1 ACSS3 FAM13C OR2J2 DYRK2 ZSCAN26 ARHGAP6 EDDM3A CARF RASGRP2 ZCWPW1 EDA CCNT1 PTPRJ ZNF16 GPALPP1
KCNV2 IGKV1-5 C14orf93 RPAP2 ZFYVE9 LEFTY1 ZNF391 COQ8B BCAN LMO1 RPL5 AKIRIN2-AS1 TRADD ANKRD36BP2 LAMA1 RAB6B ADAMTS12 TMA7 CFAP68 NMBR LTF GFI1B PDZRN4 MAP1LC3B GCKR
AAMDC PKD2 SSX7 LPL CCT2 ID2B GNAT2 EDN2 TNFRSF4 RPL13 GP5 WNT2B IL9R ZNF343 PPY2P CLCA3P CEACAM8 LOC100127886 GPR52 PSTPIP2 RAPGEF3 ATRNL1 UCP1 DYRK1A ATG12
C8orf44 MC1R SEMA6A ETV3 DCAF13 GON4L TNFRSF11A GUCY1A2 PARD6B TSPAN32 TDRD1 PCDH11Y PRO2964 MED9 ASIP RUNX1 LDHAL6B ACKR4 NOTCH3 CYP2J2 OR12D2 PDE4C WDR7 GPR4 LOC51145
BTN2A3P GLRX H1-1 ADCY1 SIX3 TEX13B DESI1 LOC145678 SLC16A10 ELL2 ARHGEF15 MOGAT2 MTMR8 SLC4A5 RPL7 SLC28A2 PCDHGA11 ADAM23 UROD CEP162 KCNS1 SPINK1 ZNF814 CELSR2 TRIO
ACSL6 ZNF471 FLJ21369 SNX7 RNF2 PPP4R2 KLHL35 ZNF614 TAS2R14 MUC3A NANS SYCE1L FERRY3 ACOXL GPR21 VENTXP1 IFNA16 UTRN LOC100130741 RFXAP TRPM6 CYTH4 NCOA2 HES2 HTR7P1
PRKCG BMX RGS6 ASTN1 BMP8B NPHP1 MEP1B GRM7 OGT TJP3 SNX16 PTH SYT12 MLNR KIR3DX1 SPTLC3 ZFHX2 HS3ST3B1 GIT2 RBMY2FP NPAP1 TLX3 MYH6 MAGEB4 SPTB

Down-regulated or lower (300):
CHAF1A, SPSB3, STAMBPL1, CKAP5, TNFAIP1, PRSS22, POLR2E, SLC12A4, CDR2L, GALNT2, ZBTB48, SLC41A3, PRKCA, KIAA0040, PGAM1, ABCB7, B3GNT4, ZWILCH, MFAP1, CHST3, DPEP3, ASPHD1, BARX2, ATP6V0A4, SHCBP1,
RPS28, TACC1, LYZL6, TMEM131L, RNPEPL1, TPI1, RPS24, SPEF1, BPNT2, SYNGR2, CSNK1G2, ANXA4, TOP3A, ZNF227, MAP6D1, ID1, C8A, SIPA1L3, WNT16, GGCX, FOXM1, RXYLT1, NABP2, MKLN1, IRAK1,
TRIB3, RCE1, MAP4K2, CYREN, EEF1A1, SKP2, GCGR, HMOX2, MRPS7, INSL6, CD82, PSMC3, ZNF576, CUX1, RETREG3, GINS1, HCFC1, MEST, NINJ2, PTPRG, APOBEC3C, FUT5, DAZAP1, SUMO4, MGAT1,
DOCK1, ATP8A2, ATP1B1, PSEN2, PPP1R17, ABCF3, SP140L, EPHA1, MRPL33, MAPKAPK2, ZNF574, MECR, SLC2A2, KCNQ1, REM1, TTC23, ANP32A, NKIRAS2, BTK, SLC25A40, ME2, TXN2, CDK7, HDGF, CRYBB2P1,
GPN2, IFT56, HSD3B1, PSPN, GRHPR, CRYGC, FKRP, PHOX2B, ZMAT4, CSTPP1, A1CF, CNOT8, KIF5C, SLC35A5, AGPS, TBL2, RFX7, CARS2, FAM66D, TBC1D10B, MAB21L2, MALL, VPS26A, TIMM10, ABCG4,
LILRA2, SCMH1, SPTBN2, MARCHF7, IMP3, TIMM23, NIPBL, GDF15, DCAF11, CT62, TTK, PODXL2, GPR45, BEAN1, RAB3B, IKBKG, RCC1L, GSK3A, TYMS, MCTS1, GJB3, PKMYT1, IGF1R, CDK5R2, GOLPH3,
FRMD8, CDR2, SMAGP, OBI1, CYLC1, RNH1, PLK4, TMEM248, HSPBP1, GPX7, HFE, MYO7A, IPO9, IGFALS, THAP10, PEX5, ARNT, SIDT2, CFTR, GPAA1, MAPKAP1, CDCA8, CAVIN1, TAF6, PARP4,
PTH1R, TINF2, PROC, MASP2, GTF2A2, PUF60, STXBP2, CLTB, COL18A1, PCNA, GLUD1, SYNJ2, GPX1, LOC100294145, ZNF536, TPGS2, GFOD3P, ERH, RPS18, SRRM1, POLE, POLR2L, PXDN, C3orf52, TRAF3,
AKR1C3, ANAPC13, LOC100507284, TRIP13, ABCA7, EIPR1, CRY2, GALK2, HNF1A, TUBG1, GTF3C3, PARG, VRTN, SMAD6, KPNA3, CEP55, LSM1, PHF7, EBP, ARFGAP2, PYCR3, ACP1, USP11, SYNJ2BP, EIF3K,
COPS8, MTFR1, TRIP12, NNT, CHST12, CAV1, TENT4A, SH3GL1, BORCS8, CDS1, BLVRA, KAT8, PSMA4, KLHDC10, CAB39, NPR2, TMCO1, STK24, ABCG5, PRPF19, ABTB2, GOLGA2P5, SEC14L4, CARHSP1, DCT,
UCP2, NACA2, SLC8B1, MMP13, FOXJ1, KDM4D, AMIGO2, GNB5, ORMDL2, NVL, CORT, MAMLD1, ZFYVE21, MUC8, NPIPA1, PCBD1, NECTIN2, SEC61A2, LSM14A, YBX2, PDCL, CWF19L1, SLC35C1, PCYT1B, RAD51B,
GLB1L, MRPL20, HOXC4, LGALS4, CLTA, AGRN, B3GAT3, PAK1, HMGB1, C11ORF48, CSRP1, CCN6, DUOX1, PRKCH, MAFB, ITGA10, PHF11, SLC6A11, NIN, STK11, PPARGC1A, GOT2, OTUD7B, SMARCC2, ZBED5

Gene list: KCNJ11 knockdown 96h A549
